Set: CPC013 HEPG2 6H-np-003021-10.0
Species: Homo sapiens
Database: Enrichr library LINCS L1000 Chem Pert
Set type: genes differentially expressed after treatment with a drug or compound
Resource: https://clue.io/

Up-regulated or higher (67):
- BRCA1 (BRCA1 DNA repair associated)
- CPM (carboxypeptidase M)
- AKR1C1 (aldo-keto reductase family 1 member C1)
- ANKRD12 (ankyrin repeat domain 12)
- ZYX (zyxin)
- CLN3 (CLN3 lysosomal/endosomal transmembrane protein, battenin)
- TRAM2 (translocation associated membrane protein 2)
- BNC2 (basonuclin zinc finger protein 2)
- AMZ2 (archaelysin family metallopeptidase 2)
- ADI1 (acireductone dioxygenase 1)
- NBR1 (NBR1 autophagy cargo receptor)
- MEIS3P1 (Meis homeobox 3 pseudogene 1)
- PPP1R7 (protein phosphatase 1 regulatory subunit 7)
- ZSCAN12 (zinc finger and SCAN domain containing 12)
- TM9SF3 (transmembrane 9 superfamily member 3)
- CDHR1 (cadherin related family member 1)
- GPRASP3 (G protein-coupled receptor associated sorting protein family member 3)
- INHBE (inhibin subunit beta E)
- CLN5 (CLN5 lysosomal BMP synthase)
- ZBTB3 (zinc finger and BTB domain containing 3)
- CCDC81 (coiled-coil domain containing 81)
- ZNF839 (zinc finger protein 839)
- FLAD1 (flavin adenine dinucleotide synthetase 1)
- ZNF84 (zinc finger protein 84)
- ZNHIT1 (zinc finger HIT-type containing 1)
- MTMR7 (myotubularin related protein 7)
- CASKIN2 (CASK interacting protein 2)
- MAP2K2 (mitogen-activated protein kinase kinase 2)
- ITM2B (integral membrane protein 2B)
- AGL (amylo-alpha-1,6-glucosidase and 4-alpha-glucanotransferase)
- ZNF93 (zinc finger protein 93)
- APOOL (apolipoprotein O like)
- CEP57 (centrosomal protein 57)
- HAX1 (HCLS1 associated protein X-1)
- EPHA3 (EPH receptor A3)
- POLR1HASP (POLR1H antisense, pseudogene)
- P4HTM (prolyl 4-hydroxylase, transmembrane)
- NCR3 (natural cytotoxicity triggering receptor 3)
- ZZEF1 (zinc finger ZZ-type and EF-hand domain containing 1)
- EP300 (EP300 lysine acetyltransferase)
- PMAIP1 (phorbol-12-myristate-13-acetate-induced protein 1)
- ECEL1 (endothelin converting enzyme like 1)
- KCND3 (potassium voltage-gated channel subfamily D member 3)
- BTBD3 (BTB domain containing 3)
- PPP1R14B (protein phosphatase 1 regulatory inhibitor subunit 14B)
- ABCC3 (ATP binding cassette subfamily C member 3)
- ZDHHC6 (zDHHC palmitoyltransferase 6)
- CD81 (CD81 molecule)
- ANAPC5 (anaphase promoting complex subunit 5)
- ZSCAN16 (zinc finger and SCAN domain containing 16)
- PLEKHH3 (pleckstrin homology, MyTH4 and FERM domain containing H3)
- ARHGAP35 (Rho GTPase activating protein 35)
- B3GALT1 (beta-1,3-galactosyltransferase 1)
- AK2 (adenylate kinase 2)
- CPNE6 (copine 6)
- ZNRF4 (zinc and ring finger 4)
- BCLAF1 (BCL2 associated transcription factor 1)
- ZRSR2 (zinc finger CCCH-type, RNA binding motif and serine/arginine rich 2)
- SYNGR3 (synaptogyrin 3)
- CACFD1 (calcium channel flower domain containing 1)
- DGCR8 (DGCR8 microprocessor complex subunit)
- CDK10 (cyclin dependent kinase 10)
- ZPBP (zona pellucida binding protein)
- TIMELESS (timeless circadian regulator)
- PRR7 (proline rich 7, synaptic)
- ZP2 (zona pellucida glycoprotein 2)
- CEP97 (centrosomal protein 97)

Down-regulated or lower (42):
- ACO2 (aconitase 2)
- ACTL7A (actin like 7A)
- ADRA2A (adrenoceptor alpha 2A)
- ANGEL2 (angel homolog 2)
- AP3D1 (adaptor related protein complex 3 subunit delta 1)
- ARFGAP1 (ARF GTPase activating protein 1)
- ARHGEF2 (Rho/Rac guanine nucleotide exchange factor 2)
- ATG4A (autophagy related 4A cysteine peptidase)
- BGN (biglycan)
- CALCB (calcitonin related polypeptide beta)
- CAPN10 (calpain 10)
- CCDC25 (coiled-coil domain containing 25)
- CDH6 (cadherin 6)
- CELA2B (chymotrypsin like elastase 2B)
- CHST3 (carbohydrate sulfotransferase 3)
- COL4A3 (collagen type IV alpha 3 chain)
- CTNNA1 (catenin alpha 1)
- DOCK6 (dedicator of cytokinesis 6)
- EIF3M (eukaryotic translation initiation factor 3 subunit M)
- ERBIN (erbb2 interacting protein)
- FIS1 (fission, mitochondrial 1)
- FLT1 (fms related receptor tyrosine kinase 1)
- GPATCH8 (G-patch domain containing 8)
- HLA-DRA (major histocompatibility complex, class II, DR alpha)
- ICOS (inducible T cell costimulator)
- IER3IP1 (immediate early response 3 interacting protein 1)
- IFT81 (intraflagellar transport 81)
- IL16 (interleukin 16)
- ITGB2 (integrin subunit beta 2)
- KYAT3 (kynurenine aminotransferase 3)
- LMO4 (LIM domain only 4)
- MGRN1 (mahogunin ring finger 1)
- PPP1R15A (protein phosphatase 1 regulatory subunit 15A)
- PRB1 (proline rich protein BstNI subfamily 1)
- PSMD4 (proteasome 26S subunit ubiquitin receptor, non-ATPase 4)
- RAB3GAP1 (RAB3 GTPase activating protein catalytic subunit 1)
- RBCK1 (RANBP2-type and C3HC4-type zinc finger containing 1)
- SCCPDH (saccharopine dehydrogenase (putative))
- SGCB (sarcoglycan beta)
- SKP1 (S-phase kinase associated protein 1)
- TRMT5 (tRNA methyltransferase 5)
- ZNF821 (zinc finger protein 821)
